Gene list: LJP005 HS578T 3H-PD-0325901-0.12
Species: Homo sapiens
Database: Enrichr library LINCS L1000 Chem Pert
Set type: genes differentially expressed after treatment with a drug or compound
Resource: https://clue.io/

Up-regulated or higher (31):
- APOBEC3B (apolipoprotein B mRNA editing enzyme catalytic subunit 3B)
- ASS1 (argininosuccinate synthase 1)
- BBLN (bublin coiled coil protein)
- CTSZ (cathepsin Z)
- CXADR (CXADR cell adhesion molecule)
- CXCL5 (C-X-C motif chemokine ligand 5)
- DDIT4 (DNA damage inducible transcript 4)
- FAM117A (family with sequence similarity 117 member A)
- GLUL (glutamate-ammonia ligase)
- GNAI1 (G protein subunit alpha i1)
- GOLT1B (golgi transport 1B)
- HLA-DQA1 (major histocompatibility complex, class II, DQ alpha 1)
- HSPA2 (heat shock protein family A (Hsp70) member 2)
- ID2 (inhibitor of DNA binding 2)
- IL1RN (interleukin 1 receptor antagonist)
- KRT16 (keratin 16)
- KRT17 (keratin 17)
- KRT6A (keratin 6A)
- LAMA3 (laminin subunit alpha 3)
- PDZK1IP1 (PDZK1 interacting protein 1)
- POLG2 (DNA polymerase gamma 2, accessory subunit)
- RARRES1 (retinoic acid receptor responder 1)
- S100A7 (S100 calcium binding protein A7)
- S100A8 (S100 calcium binding protein A8)
- S100A9 (S100 calcium binding protein A9)
- SELENOP (selenoprotein P)
- SOX4 (SRY-box transcription factor 4)
- SPON1 (spondin 1)
- TBX2 (T-box transcription factor 2)
- UCHL1 (ubiquitin C-terminal hydrolase L1)
- VTCN1 (V-set domain containing T cell activation inhibitor 1)

Down-regulated or lower (45):
- ADRB2 (adrenoceptor beta 2)
- AMIGO2 (adhesion molecule with Ig like domain 2)
- ATF5 (activating transcription factor 5)
- CCL5 (C-C motif chemokine ligand 5)
- CCN1 (cellular communication network factor 1)
- CCN2 (cellular communication network factor 2)
- CCND1 (cyclin D1)
- COL13A1 (collagen type XIII alpha 1 chain)
- CXCL12 (C-X-C motif chemokine ligand 12)
- CXCL9 (C-X-C motif chemokine ligand 9)
- CYP2A6 (cytochrome P450 family 2 subfamily A member 6)
- DKK1 (dickkopf Wnt signaling pathway inhibitor 1)
- DLC1 (DLC1 Rho GTPase activating protein)
- DPYD (dihydropyrimidine dehydrogenase)
- DUSP6 (dual specificity phosphatase 6)
- EGR3 (early growth response 3)
- ESR1 (estrogen receptor 1)
- FOLR1 (folate receptor alpha)
- FOSL1 (FOS like 1, AP-1 transcription factor subunit)
- GCH1 (GTP cyclohydrolase 1)
- IGF2BP3 (insulin like growth factor 2 mRNA binding protein 3)
- ISL1 (ISL LIM homeobox 1)
- JUN (Jun proto-oncogene, AP-1 transcription factor subunit)
- LGALS3BP (galectin 3 binding protein)
- MYC (MYC proto-oncogene, bHLH transcription factor)
- NRP1 (neuropilin 1)
- NT5E (5'-nucleotidase ecto)
- NUDT9 (nudix hydrolase 9)
- P2RX5 (purinergic receptor P2X 5)
- PHLDA1 (pleckstrin homology like domain family A member 1)
- PHLDA2 (pleckstrin homology like domain family A member 2)
- PODXL (podocalyxin like)
- PSPH (phosphoserine phosphatase)
- PTX3 (pentraxin 3)
- RGS4 (regulator of G protein signaling 4)
- RHOBTB3 (Rho related BTB domain containing 3)
- SFRP1 (secreted frizzled related protein 1)
- SPRY2 (sprouty RTK signaling antagonist 2)
- SPRY4 (sprouty RTK signaling antagonist 4)
- STX1A (syntaxin 1A)
- SYNM (synemin)
- THBS1 (thrombospondin 1)
- TIMP3 (TIMP metallopeptidase inhibitor 3)
- TLR4 (toll like receptor 4)
- TRBC1 (T cell receptor beta constant 1)
